XRK3F2_COLO 205
Homo sapiens, Harmonizome dataset Tahoe Therapeutics Tahoe 100M Perturbation Atlas

XRK3F2 perturbation in COLO 205 cell line (Tahoe Therapeutics)

Set type: drug perturbation
Association: gene-drug perturbation associations by differential expression of gene following drug perturbation
Measurement: gene expression by RNA-seq

Increased expression (100):
LCN2 GCLC B2M TPT1 RNF213 FTL MACC1 GULP1 LMO7 EXT1 NFAT5 AREG SYNE2 PERP SPTBN1 LOC102724023 TMC5 GAPDH VCL ERN1 PKM SIPA1L2 LPP N4BP2L2 MYO1E
AKAP13 EIF1 ETV6 FNIP2 PABPC1 HLA-B B4GALT5 SMAD3 PARP14 ACTG1 LURAP1L RND3 TNFRSF21 RPL19 KYNU CATSPERB SLC38A2 EPSTI1 TSC22D1 RPL35A TXNRD1 ZNF292 SERINC5 FNIP1 TJP1
MUC13 MAN1A1 TRIM2 DST DUSP16 SYT1 KLF5 STS IFIT3 MUC20 HLA-A RPLP0 MX2 PCCA SP100 PLSCR2 WWOX MGAT5 DNAJC15 RPS6 SLC20A2 UBC RPS8 IFI6 RBM47
TOX3 IFITM3 EREG ZBTB20 EPS8 ANKRD12 PHF3 RPL11 IFIT2 HKDC1 RPL9 MEIS2 AHI1 HSP90AA1 SIK3 RACK1 ALCAM DDX5 CTSB JAK1 RPL23 MX1 PHACTR4 RPL28 MTUS1

Decreased expression (100):
LYZ, GMDS, ITGA6, NPSR1, ARHGAP26, PLA2G2A, NDRG1, SSH2, PRKCA, MAML2, C6orf132, H1-0, ZMYND8, MACF1, TNS4, TRERF1, ASPH, GRIN2B, TM4SF19, SORBS1, SPATA13, PCK1, YWHAZ, CDC42BPA, TPM3,
SDC4, NECTIN2, S100A6, PDE4D, CSTPP1, RALY, PTMA, ATP2C2, GBE1, SLC44A1, TNIK, LEMD1, ABTB2, SEMA4B, VPS37B, CTNND1, LAMA4, IGFBP3, ETNK1, FUT8, METTL15, PTEN, SREBF2, PSD3, TSHZ2,
HSPA5, HIVEP3, CEMIP, RAPGEF1, SYNGAP1, ESYT2, BCLAF1, FOXB1, RAB6A, STYXL2, FERMT1, SH3PXD2A, SCARB1, DNM2, UTY, ACBD3, SDCBP2, LRRC8A, ATAD2, ATP11A, TNFRSF10B, CDK6, EPN2, FOSL1, CCDC146,
PTPRJ, MKI67, TJP2, RCOR1, VASP, SPRED2, AKAP12, NPAS2, RBM25, TPM4, ITGB4, TMPRSS4, PTPN12, ABHD17C, VEGFA, CALU, NCOR2, AP3B1, RPS6KA3, CAMK2D, AHNAK, BAIAP2L1, CARMIL1, DENND1A, RAPGEF5
